Organism: Homo sapiens
Source: Enrichr library LINCS L1000 Chem Pert
Set type: genes differentially expressed after treatment with a drug or compound
Resource: https://clue.io/

Up-regulated or higher (102):
- ETAA1 (ETAA1 activator of ATR kinase)
- FRS2 (fibroblast growth factor receptor substrate 2)
- MOG (myelin oligodendrocyte glycoprotein)
- HUS1 (HUS1 checkpoint clamp component)
- ASCL1 (achaete-scute family bHLH transcription factor 1)
- CLASP2 (cytoplasmic linker associated protein 2)
- CCDC134 (coiled-coil domain containing 134)
- ATN1 (atrophin 1)
- CLN3 (CLN3 lysosomal/endosomal transmembrane protein, battenin)
- B3GNT3 (UDP-GlcNAc:betaGal beta-1,3-N-acetylglucosaminyltransferase 3)
- HIGD1B (HIG1 hypoxia inducible domain family member 1B)
- ACTG1 (actin gamma 1)
- CALCRL (calcitonin receptor like receptor)
- FBXO9 (F-box protein 9)
- SPATA6 (spermatogenesis associated 6)
- ATP2C1 (ATPase secretory pathway Ca2+ transporting 1)
- CASKIN2 (CASK interacting protein 2)
- ABI2 (abl interactor 2)
- PRAF2 (PRA1 domain family member 2)
- ELK4 (ETS transcription factor ELK4)
- ACOT11 (acyl-CoA thioesterase 11)
- TBC1D1 (TBC1 domain family member 1)
- ACAA2 (acetyl-CoA acyltransferase 2)
- PKP3 (plakophilin 3)
- NPY (neuropeptide Y)
- ACTL7A (actin like 7A)
- NAV2 (neuron navigator 2)
- NRSN2 (neurensin 2)
- ADCY9 (adenylate cyclase 9)
- ATP6V0E1 (ATPase H+ transporting V0 subunit e1)
- ATP6V0A1 (ATPase H+ transporting V0 subunit a1)
- TMEM230 (transmembrane protein 230)
- EI24 (EI24 autophagy associated transmembrane protein)
- IL16 (interleukin 16)
- SOS2 (SOS Ras/Rho guanine nucleotide exchange factor 2)
- CDC14B (cell division cycle 14B)
- BCL7C (BAF chromatin remodeling complex subunit BCL7C)
- ABCA1 (ATP binding cassette subfamily A member 1)
- ALPG (alkaline phosphatase, germ cell)
- CFH (complement factor H)
- HLA-DRA (major histocompatibility complex, class II, DR alpha)
- APMAP (adipocyte plasma membrane associated protein)
- CD81 (CD81 molecule)
- ALOX5AP (arachidonate 5-lipoxygenase activating protein)
- ADRA1A (adrenoceptor alpha 1A)
- EP300 (EP300 lysine acetyltransferase)
- CCKBR (cholecystokinin B receptor)
- XK (X-linked Kx blood group antigen, Kell and VPS13A binding protein)
- RAD50 (RAD50 double strand break repair protein)
- TCTA (T cell leukemia translocation altered)
- CGA (glycoprotein hormones, alpha polypeptide)
- PMAIP1 (phorbol-12-myristate-13-acetate-induced protein 1)
- AFF1 (ALF transcription elongation factor 1)
- SCCPDH (saccharopine dehydrogenase (putative))
- NSUN5 (NOP2/Sun RNA methyltransferase 5)
- RTN3 (reticulon 3)
- HTR5A (5-hydroxytryptamine receptor 5A)
- FBLN2 (fibulin 2)
- CAPRIN1 (cell cycle associated protein 1)
- CYP1A2 (cytochrome P450 family 1 subfamily A member 2)
- GNG5 (G protein subunit gamma 5)
- CRBN (cereblon)
- WASHC3 (WASH complex subunit 3)
- FAM184A (family with sequence similarity 184 member A)
- POLD4 (DNA polymerase delta 4, accessory subunit)
- GGCX (gamma-glutamyl carboxylase)
- COPZ2 (coat protein complex I subunit zeta 2)
- KCNA3 (potassium voltage-gated channel subfamily A member 3)
- DPM2 (dolichyl-phosphate mannosyltransferase subunit 2, regulatory)
- ERGIC3 (ERGIC and golgi 3)
- ELP4 (elongator acetyltransferase complex subunit 4)
- FUBP1 (far upstream element binding protein 1)
- DNAJA2 (DnaJ heat shock protein family (Hsp40) member A2)
- NRTN (neurturin)
- GAPDH (glyceraldehyde-3-phosphate dehydrogenase)
- PSORS1C2 (psoriasis susceptibility 1 candidate 2)
- DTL (denticleless E3 ubiquitin protein ligase adapter)
- BNC2 (basonuclin zinc finger protein 2)
- P2RY13 (purinergic receptor P2Y13)
- INTS9 (integrator complex subunit 9)
- SYNE2 (spectrin repeat containing nuclear envelope protein 2)
- IGSF3 (immunoglobulin superfamily member 3)
- LGALS8 (galectin 8)
- NSDHL (NAD(P) dependent 3-beta-hydroxysteroid dehydrogenase NSDHL)
- ANKRD12 (ankyrin repeat domain 12)
- CCND2 (cyclin D2)
- ENPP1 (ectonucleotide pyrophosphatase/phosphodiesterase 1)
- PROS1 (protein S)
- SMC1A (structural maintenance of chromosomes 1A)
- NOX1 (NADPH oxidase 1)
- ATF4 (activating transcription factor 4)
- IDUA (alpha-L-iduronidase)
- NPRL3 (NPR3 like, GATOR1 complex subunit)
- STK10 (serine/threonine kinase 10)
- FBXO11 (F-box protein 11)
- KHSRP (KH-type splicing regulatory protein)
- APEH (acylaminoacyl-peptide hydrolase)
- OR10J1 (olfactory receptor family 10 subfamily J member 1)
- CD33 (CD33 molecule)
- CALM1 (calmodulin 1)
- ADCYAP1 (adenylate cyclase activating polypeptide 1)
- PCBD1 (pterin-4 alpha-carbinolamine dehydratase 1)

Down-regulated or lower (99):
FOS, ZYX, ZPBP, FERMT2, GNAS, GNB3, ZNF93, CAT, AMH, ZNHIT1, BACH1, CDKL5, ATP5MJ, DUSP3, LAGE3, ZSCAN12, ELMO1, MAPKAPK5, CD47, COL5A1, SACK1E, GFI1B, ZSCAN16, GUCY1A2, FGF18,
CAD, ASB1, COA1, ALOX12B, CLDN9, ADAMTS7, BOP1, ZRSR2, ZC2HC1C, ZP2, NENF, MVB12B, CENPS, ASPH, CDKN2D, CROCC, CALU, ANXA3, ZNRF4, ARL1, SNHG20, DEGS1, FOLH1, GTPBP4, CES3,
ATP6V1D, ADGRB3, AGGF1, BABAM2, ZNF84, CATSPERG, CENPA, CD86, HROB, ZZEF1, FGFR2, YJU2, POLR1HASP, RPN1, ALOX12, ACTB, PTPRC, HAMP, AAK1, ANKRD36BP2, CHST3, PSME2, AKT1, GUCA2B, ADCY2,
ISL1, CTBS, DAXX, KCNJ12, KIF14, GABRG2, GK, CHD9, FXYD3, ARHGDIB, GTF2A1, FKBP2, GMIP, TIMM17B, GRID2, STAT5B, EIF3M, NTRK2, DEPDC5, ZNF839, TFDP1, LSR, SH3BP5, BICD2

Gene list: CPC004 HCC515 24H-wortmannin-10.0
